Gene list: CRCGN011_HEPG2_24H:C10
Species: Homo sapiens
Database: Harmonizome dataset Carcinogenome Chemical Perturbation Carcinogenicity Signatures
Description: caprolactam 5.0 um perturbation at 24 h in HEPG2 (Carcinogenome)
Set type: small molecule perturbation
Association: gene-small molecule perturbation associations by differential expression of gene following small molecule perturbation
Measurement: gene expression by L1000 assay

Increased expression (54):
POLE2 E2F2 CXCL2 P4HTM CIAO3 CCDC85B PPARG CHMP6 NUDT9 ABCC5 MAP7 SSBP2 RRS1 PRKCH LOC122526780 MAST2 NFATC4 ARPP19 ETS1 FGF6 DIPK1A MEST HRAS HLA-DRA ARID5B
CKS2 LCN2 P3H3 NHERF2 PRKCG ATP11B MRPL30 SPEF1 UBXN6 RFX2 GINS2 GNB1L EXOSC5 KCNG2 RAB40C RASL10A CHN1 UTP18 DNAL4 POLR1B MTERF3 HMGB3 ADGRG1 DNAH6 SCT
SNRPD3 DLGAP5 RFNG WDTC1

Decreased expression (41):
- LDHD (lactate dehydrogenase D)
- GNAS (GNAS complex locus)
- PPP2R3C (protein phosphatase 2 regulatory subunit B''gamma)
- TRIB3 (tribbles pseudokinase 3)
- DNAJA3 (DnaJ heat shock protein family (Hsp40) member A3)
- HSD17B11 (hydroxysteroid 17-beta dehydrogenase 11)
- IARS2 (isoleucyl-tRNA synthetase 2, mitochondrial)
- NT5DC2 (5'-nucleotidase domain containing 2)
- SLC7A5 (solute carrier family 7 member 5)
- PKIG (cAMP-dependent protein kinase inhibitor gamma)
- ANKRD10 (ankyrin repeat domain 10)
- DHRS7 (dehydrogenase/reductase 7)
- NRIP1 (nuclear receptor interacting protein 1)
- TLCD3A (TLC domain containing 3A)
- CHIC2 (cysteine rich hydrophobic domain 2)
- IPO13 (importin 13)
- YTHDF1 (YTH N6-methyladenosine RNA binding protein F1)
- GDF15 (growth differentiation factor 15)
- PPWD1 (peptidylprolyl isomerase domain and WD repeat containing 1)
- EDEM1 (ER degradation enhancing alpha-mannosidase like protein 1)
- LARP7 (La ribonucleoprotein 7, transcriptional regulator)
- SLC16A10 (solute carrier family 16 member 10)
- ARHGAP15 (Rho GTPase activating protein 15)
- PRAME (PRAME nuclear receptor transcriptional regulator)
- SPAG4 (sperm associated antigen 4)
- SUPV3L1 (Suv3 like RNA helicase)
- CADM1 (cell adhesion molecule 1)
- SNX10 (sorting nexin 10)
- RALYL (RALY RNA binding protein like)
- RBM34 (RNA binding motif protein 34)
- FOS (Fos proto-oncogene, AP-1 transcription factor subunit)
- DHX8 (DEAH-box helicase 8)
- KRABD4 (KRAB domain containing 4)
- LHX2 (LIM homeobox 2)
- SV2B (synaptic vesicle glycoprotein 2B)
- RIPPLY2-CYB5R4 (RIPPLY2-CYB5R4 readthrough)
- SLC39A14 (solute carrier family 39 member 14)
- SNCA (synuclein alpha)
- PRPF8 (pre-mRNA processing factor 8)
- PCK2 (phosphoenolpyruvate carboxykinase 2, mitochondrial)
- SEPTIN6 (septin 6)
